Organism: Homo sapiens
Source: Harmonizome dataset NIBR DRUG-seq U2OS MoA Box Gene Expression Profiles
Set type: drug perturbation
Association: gene-drug perturbation associations by differential expression of gene following drug perturbation
Measurement: gene expression by RNA-seq

Increased expression (8):
- VIM (vimentin)
- DHPS (deoxyhypusine synthase)
- FAU (FAU ubiquitin like and ribosomal protein S30 fusion)
- NME1 (NME/NM23 nucleoside diphosphate kinase 1)
- CCT7 (chaperonin containing TCP1 subunit 7)
- DDTL (D-dopachrome tautomerase like)
- UQCC3 (ubiquinol-cytochrome c reductase complex assembly factor 3)
- TIMP1 (TIMP metallopeptidase inhibitor 1)

Decreased expression (9):
SLC27A4, MRPS18C, KIAA2013, CEP41, IRS1, EIF3B, TTC23, BMS1, ALKBH2

Gene set: BB-52-LF37_1uM
Dose=1uM, Saxagliptin, DP-IV) Inhibitors;DPP-IV;Dipeptidyl Peptidase IV (CD26 targeting DPP4 (Novartis, 11243969)
Link: https://pubchem.ncbi.nlm.nih.gov/compound/11243969
